Set: CPC002 VCAP 6H-nsc 632839 hydrochloride-10.0
Species: Homo sapiens
Database: Enrichr library LINCS L1000 Chem Pert
Set type: genes differentially expressed after treatment with a drug or compound
Resource: https://clue.io/

Up-regulated or higher (155):
PODNL1, SPPL2B, ZNRF4, NPEPL1, RHOV, CAPRIN1, APOE, BTD, PPARG, RPA1, POLD4, RASA1, AOX1, SOX11, CASP1, TADA3, ATP5MJ, IL27RA, H2BC8, ASRGL1, HSPH1, UBQLN2, C11ORF48, C5, ESYT1,
SPINK2, CCHCR1, IL6ST, ZNF586, HIGD2A, ARL4C, ADH5, HSD17B11, DPM2, CLEC16A, DMP1, OGFRL1, EDA, PPP1R14B, ADCY2, CEP170, DMAC2, BSPRY, CRY2, AMT, RGS5, JUN, IGHM, DPM3, XPNPEP2,
MELK, PACRG, SLC30A10, AKAP9, CACNA1I, HDC, TRIM13, GAR1, NREP, PLXNA1, ADCYAP1, MNAT1, CRTC3, CYLD, CDHR1, EDA2R, EML3, CNGB3, ALDOB, ABCA1, BAP1, FOXC2, CEP72, ERLIN1, GULP1,
ITGA8, PLXDC1, ABCA6, CNTN1, SLC3A2, NPR2, ZNF839, PLPBP, SYNGR3, REEP4, DMD, HOMER2, CIB2, RITA1, UBE3B, RFX1, PKLR, SERPINB13, DNAI2, IL17RC, CFH, HSP90B1, ZNF93, RREB1, PTK2B,
PLCE1, AQP1, COL11A2, BTNL2, RFPL2, DTL, SOD2, LYRM1, HNRNPA3, AMZ2, RNASEH2A, CNMD, XK, AFF1, WSB2, ERGIC3, ANK1, HNF4G, CYP2W1, SMC1A, IPO9, GOLGA2, ABCA5, AKAP8L, TMEM97,
ITGB6, ABCD3, SSTR3, NFIB, POLR1HASP, PRX, NR0B2, GRIK1, GYG2, ZNHIT1, H2AC11, ALMS1, HIGD1B, NR0B1, AURKA, ZRSR2, CCL25, RPL18, ENTREP3, PRC1, SMYD3, SLC27A3, ICAM3, ITGB5, DICER1,
WNT7A, PHGDH, RBM15B, TEX41, NOTCH1

Down-regulated or lower (40):
- DNAH3 (dynein axonemal heavy chain 3)
- MBNL1 (muscleblind like splicing regulator 1)
- ARHGAP28 (Rho GTPase activating protein 28)
- CPSF7 (cleavage and polyadenylation specific factor 7)
- ZNF451 (zinc finger protein 451)
- CDK5RAP3 (CDK5 regulatory subunit associated protein 3)
- FZD7 (frizzled class receptor 7)
- PTK2 (protein tyrosine kinase 2)
- DSP (desmoplakin)
- COPB2 (coat protein complex I subunit beta 2)
- PRAMEF12 (PRAME family member 12)
- ZXDC (ZXD family zinc finger C)
- LINC01565 (long independently transcribed non-coding RNA 1565)
- CLEC1B (C-type lectin domain family 1 member B)
- EPHA5 (EPH receptor A5)
- ZXDB (zinc finger X-linked duplicated B)
- RAP1GAP (RAP1 GTPase activating protein)
- ELK4 (ETS transcription factor ELK4)
- EFCAB14 (EF-hand calcium binding domain 14)
- NSUN5 (NOP2/Sun RNA methyltransferase 5)
- EYA2 (EYA transcriptional coactivator and phosphatase 2)
- TGFBR2 (transforming growth factor beta receptor 2)
- ASGR2 (asialoglycoprotein receptor 2)
- ARF1 (ARF GTPase 1)
- CACNG2 (calcium voltage-gated channel auxiliary subunit gamma 2)
- CRLF1 (cytokine receptor like factor 1)
- ALDH9A1 (aldehyde dehydrogenase 9 family member A1)
- CCDC81 (coiled-coil domain containing 81)
- IFFO1 (intermediate filament family orphan 1)
- CHAT (choline O-acetyltransferase)
- ALDOA (aldolase, fructose-bisphosphate A)
- APOC4 (apolipoprotein C4)
- LPGAT1 (lysophosphatidylglycerol acyltransferase 1)
- CASP3 (caspase 3)
- ATP2A3 (ATPase sarcoplasmic/endoplasmic reticulum Ca2+ transporting 3)
- MIR9-1HG (MIR9-1 host gene)
- BEND5 (BEN domain containing 5)
- OCM2 (oncomodulin 2)
- ATP2B4 (ATPase plasma membrane Ca2+ transporting 4)
- ZWILCH (zwilch kinetochore protein)
